Organism: Homo sapiens
Source: Enrichr library LINCS L1000 Chem Pert
Set type: genes differentially expressed after treatment with a drug or compound
Resource: https://clue.io/

Up-regulated or higher (49):
ADAM20, ADAR, ADCK2, ADH5, ADSL, AKR1C1, ALG12, APAF1, APEH, APOE, ATF2, ATP2B1, ATXN1, CALY, CASP10, CBLL1, CCL18, CCL5, CEP43, CFH, CLDN7, COIL, CRIM1, DECR2, DKK3,
DLGAP4, DPM2, DTL, DUSP22, EHMT1, EI24, FBXO38, GM2A, GNB1L, GNL3L, GREM2, HMBS, KCNK5, NPM1, NPRL3, NTRK2, PIGF, PRCP, PROS1, PTK2B, SHTN1, SNCA, ST8SIA3, TIPARP

Down-regulated or lower (31):
TFDP1 PTPN21 EPS8L2 GPATCH3 KRT12 PTMA CDC16 ELP5 GFI1B SGF29 BABAM2 KLHDC8A HDGFL3 TIMM9 ZNF84 CNOT4 PHKA1 TANK PGM5 ANO10 KRT5 ZNF839 ITCH ZNRF4 ASPH
EID1 COX7C GPLD1 FXYD3 WASHC3 CINP

Gene set: CPC010 MCF7 24H-BRD-K34968258-10.0
